Set: ID2
Organism: Homo sapiens
Source: Harmonizome dataset LINCS L1000 CMAP CRISPR Knockout Consensus Signatures
Set type: gene perturbation
Association: gene-gene associations by differential expression of gene A following perturbation of gene B
Measurement: gene expression by L1000 assay
inhibitor of DNA binding 2, dominant negative helix-loop-helix protein. The protein encoded by this gene belongs to the inhibitor of DNA binding family, members of which are transcriptional regulators that contain a helix-loop-helix (HLH) domain but not a basic domain. Members of the inhibitor of DNA binding family inhibit the functions of basic helix-loop-helix transcription factors in a dominant-negative manner by suppressing their heterodimerization partners through the HLH domains. This protein may play a role in negatively regulating cell differentiation. A pseudogene of this gene is located on chromosome 3. [provided by RefSeq, Aug 2011] (NCBI Entrez Gene Database, 3398)
Link: https://ncbi.nlm.nih.gov/gene/3398

Increased expression (250):
IGFBP2, RPS4Y1, EIF1AY, CA12, KRT15, KRT14, TCTA, RETREG1, NAT1, TACSTD2, AZGP1, TUBB2A, NELL2, JCHAIN, DEFB1, POU2AF1, SCGB2A2, LITAF, VAV3, FXYD5, CP, BPHL, MX1, IGFBP4, CTSD,
PHLDA2, PIP, GPRC5A, LTF, ISLR, PELI1, SCNN1A, PXDN, BAX, SLPI, MMP9, CLTB, EFHD1, KRT7, BAD, PLAAT4, COG7, SDC2, CAPG, TNFSF10, FZD7, STK17A, TUBB6, EFNA1, FABP5,
MSMB, CYBRD1, IGLL1, TFAP2C, HYOU1, GPNMB, PCNA, KDM5D, KRT19, AREG, ITM2C, DDX3Y, SCEL, GABRP, ZNF91, SORL1, XPO7, MUC5B, TNNT1, HLA-DQA1, CD9, ABHD11, SGCB, TNFRSF10B, S100P,
ACTN1, MZB1, CST6, AUTS2, GPR137B, BPIFA1, IFITM1, RNF167, EEF1A2, CD58, JPT1, GANAB, BMP4, POLR2L, DDAH2, CRYAB, JUP, TAX1BP3, LY75, CDH1, IDH2, LAMB1, TSPAN13, GPX7, GLB1L2,
TMED9, CHST15, RTN2, PPDPF, CLMN, S100A14, ETNK1, OAT, MIA, PTGER4, NR2F2, BACH2, PLIN3, TLE4, IRX5, PLAAT3, KRT23, MRC2, KLK5, WDTC1, PTGES, GATA3, BIRC3, TNFRSF17, NDUFA3,
BTG3, IFNAR1, MSMO1, OXTR, LCN2, USP9Y, NINJ1, VPREB1, NKX3-1, SCUBE2, CD22, ERBB2, DHCR7, RUNX3, KRT8, CTSS, EIF2AK3, CD19, FDX1, SLC43A3, SCGB1A1, PCLAF, PLSCR3, ACTN4, ARHGDIB,
GAL, HTRA1, CTDSPL, JAM3, RABAC1, MB, SUMO3, NUDT9, CLDN7, TSPAN31, DHCR24, ZMAT3, CRIP2, GPX3, SC5D, ALOX15B, METRN, CYP1B1, PRPF19, THSD7A, ISG20, ERGIC2, RPS27L, SFRP1, ZNF185,
GFRA1, SINHCAF, MAB21L1, CD151, DSP, LRRFIP1, HSD17B12, GSTP1, KRT18, LMNA, STK38, KLF6, DIO1, ACOX2, CLIC3, MAL, LPP, ANPEP, TCL1A, PDGFA, EXPH5, IRF7, ANXA6, EFNA5, ZNF232,
CSTB, NVL, SCGB2A1, YAP1, RPP38, PHLDA1, CD48, EPS8L1, PRDX1, S100A2, SELENBP1, FOXO1, WFDC2, BLVRB, MFAP5, GAS1, RHOC, NID2, VGLL4, E2F2, GALNT14, CLEC11A, INHBB, NAAA, DSG1,
GPR88, RHCG, SOWAHC, LSP1, PBX3, DIAPH1, BCAS4, FABP1, AURKB, TBC1D9B, CRK, IL2RG, TUFT1, BTK, ENDOD1, MEOX2, CHI3L1, CDCA4, ATP1A1, NDEL1, CYTH2, ACAA1, SEMA4C, CRABP2, CHI3L2

Decreased expression (250):
GNG11, ID2, G0S2, BHLHE41, XIC, GOLGA8A, MAP7, PCSK1, ASPH, APOLD1, CTSZ, FABP4, CPE, SCD5, PODXL, WDR7, RNPS1, OPHN1, ACSL5, PLN, DDX21, VWF, LOX, BAMBI, SPINK1,
PDZRN3, ACKR3, PLCB1, KANK1, PRUNE2, CHAC1, ATP2B4, GRIA2, PIGB, MYH11, AKR1C3, CASP2, LUC7L3, SCGN, BEX1, PIR, CST3, NPTX1, FOXF1, TARDBP, SCD, CD83, GPM6A, PLOD2, PAN2,
COPS7A, CACNA1A, TXLNA, NECTIN3, CX3CR1, TSPAN7, NR2F1, MAP3K5, FZD6, PON2, WFDC1, ZFPM2, HNRNPH1, DACH1, PHIP, CD36, S100A8, REG1A, FILIP1L, SLC7A1, TMEM158, PPP1R3C, SPEN, RNF128, CADPS2,
MSX1, SORBS1, SNCA, HEY1, KCNK3, FCER1G, ARGLU1, PNISR, FOXF2, COQ8A, MNDA, RRS1, PRKDC, PLPP3, PGF, CHGB, NRCAM, MMP1, DKK1, HMGN3, ARAP2, GALNT12, COL15A1, ID4, CIAPIN1,
TSPAN12, TYROBP, SMC1A, TM4SF1, ETS2, TEK, CNTN1, SLC16A6, MS4A6A, ADIRF, TPI1, CHGA, CHD1L, SH3BP4, GPRASP1, PDE8B, PALMD, LGR5, MMP3, SLC1A3, PTPRN2, GPRC5B, ZNF589, SNAP25, RANBP1,
F13A1, SV2B, CTNNA2, AGAP1, SRBD1, CPA3, DDAH1, AKAP7, DMXL2, MTCL1, FBLN1, KLF11, CELSR2, MECOM, SUPV3L1, NR3C1, HOXA5, CDC45, PNN, RGS5, LRP8, MAN2A1, SOX13, ST18, HSPB8,
MEN1, DYNC1I1, FEZ2, HMGB1, DMTF1, TBX3, GATA6, PBX1, MDC1, SMARCA2, DPYSL2, UPF3A, FHL1, BLM, CDK2AP1, DYNLL1, CD209, SOX17, HNRNPH2, MTARC1, PPP3R1, RERE, ASCL1, GPM6B, IDO1,
SCG5, KCNAB1, SLC37A4, MAOB, TCEAL2, TBL1XR1, ZNF160, TUBGCP4, BTBD1, AKAP12, PPP2R2B, FXYD6, ATXN10, SOX9, PPP3CA, LMO3, GOLIM4, RELN, ATP2A2, AP1S2, DPYSL3, MRTFB, TCF4, RAD21, TUG1,
MPPED2, JUNB, FAM13B, SAR1A, A2M, ZBTB20, PDE2A, EBAG9, PRDX4, GCA, PRSS21, EFHD2, WARS1, SERPINI1, NXT2, UNC13B, TNFAIP6, FGL2, ARL6IP1, OGT, LTBP1, SPG11, LUM, SH3GL2, ZNF24,
ABLIM3, ALDH1A1, DENND4B, ZNF532, FAM117A, SPATS2L, EFR3A, LYZ, ROBO1, TTR, C4BPB, ENAH, TPSAB1, RIN2, GLOD4, ADAM22, IL13RA2, ANXA5, CD200, CPB1, LYST, SLC17A7, ARHGEF3, NRN1, PKP2
